Silenced gene: ZNF845
Species: Homo sapiens
Database: CM4AI KOLF21J CRISPRi Gene Perturbation Atlas, Harmonizome

Up-regulated genes (239):
NTF4, SIGLECL1, PLA2G2E, ITGA10, S100A1, PALMD, ATOH8, TAS2R46, OTP, KCNA2, MAPRE2, KL, PLA2G2A, ADAM21, KIF19, LRRC25, RIBC2, HEMGN, LRRC73, SPATA31F1, CCSER1, ELAVL4, CCL5, SEPTIN9, HPSE2,
C8orf48, CRHR1, LRRC24, DERPC, CFAP206, GNPDA1, NOL8, DOK7, ARL5C, GCC1, PTMS, TMEM40, MEOX2, CFAP45, NOG, HNRNPA3, CD302, EEF2KMT, FRMD1, CXCL1, TRPV3, ZC3H11C, B3GNT3, TM2D1, KLHL12,
FOLR1, GYPB, SOHLH1, CYSLTR1, RUFY4, LMX1A, FOXD1, FGF17, ARHGEF28, RSPH6A, NXPE4, SLC22A9, TNIP3, ZNF324B, GPR150, LMO1, EBF2, FMO1, GNB1L, PTK6, OR10A3, C2CD4B, NPSR1, CCDC92, TAFA4,
CFAP126, NOTCH2, CELA1, RBM10, F2, RASSF4, SHCBP1L, SMCO3, AGPAT5, C4BPA, ALPL, KTI12, GP1BB, TNFRSF11B, SLC25A45, SIM2, MAGED4, TAS2R3, UBE2R2, SDSL, FGF9, DENND2D, SPMIP11, WNT16, MB21D2,
CAPSL, MFAP5, ARHGDIB, CLEC14A, SCNN1D, MICOS10, STUB1, ICAM5, TMEM156, PHGR1, TCAP, TDRD1, GCOM1, GPR27, CYP2U1, UNC13C, TRHR, SNAI2, SLC26A9, IL1A, KLRF1, DYNC1I2, PTGER4, MAPK1, HHEX,
SPACA5, PSMA4, ARHGAP15, PTGS2, MAS1, PRSS55, H4C13, ALDH18A1, HNF1B, ZNF843, OSR2, PSCA, ZNF831, MROH5, MRPL15, MNX1, MS4A4E, CBX8, PRIMPOL, OR2AT4, TEX38, MLIP, GPBP1, OR2B3, GUCY2D,
CPSF3, MINAR2, NWD2, GOLGA8N, CA7, FCMR, ZAP70, TSLP, DYNAP, FUZ, ASIC3, BSND, CLEC20A, SIGLEC9, SCIN, AMIGO3, POU2AF1, FAM153A, SERPINB2, SPRR2E, KCNA3, FIGNL2, HEPACAM, FMOD, HES3,
C9, CCNE1, CATSPERD, TONSL, MIXL1, EDN1, C7, SAMD15, CHRD, SPHKAP, NANOS3, LGALSL, HMX1, PCYT2, MAGEB3, TEKT2, WNT8B, EDN3, SPINT4, AGR2, TMPRSS11D, DUSP13B, NLRP9, NPPA, ZNF648,
GRM6, CWF19L2, H2AC16, NFAM1, NOX1, MCHR1, NOTUM, HP, SLC18A3, LGALS4, MMP24OS, LGALS14, OR51B5, NHLRC4, PRDM6, RBM24, CCDC170, ZDHHC6, POLR3K, ERVH48-1, CATSPERH, CCDC152, RTBDN, TSPYL1, PLEKHG7,
PHOSPHO1, LYPD4, IRGM, SLC6A17, MZB1, NT5DC4, CGB7, LCNL1, ETFBKMT, CLN6, AREG, APRT, SNX19, COQ7
